# TNFA-SKBR3

Organism: Homo sapiens
Source: Enrichr library LINCS L1000 Ligand Perturbations
Set type: genes differentially expressed after treatment with a ligand
Resource: https://clue.io/

Up-regulated or higher (153):
ABAT, ABCG2, ACKR3, ADGRE1, APOL3, ATP1B1, BAG3, BCL3, BCL6, BIRC3, BTN3A3, C1R, C1S, C3, CA12, CASP7, CCL2, CCL20, CCL5, CCN1, CCN2, CD27, CD47, CDC25B, CDKN1A,
CEBPD, CES1, CFB, CHI3L2, CKAP4, CLIC4, CLU, CSF1, CTNNAL1, CTSS, CX3CL1, CXCL1, CXCL10, CXCL5, CXCL8, CYBB, DDR1, DRAM1, DSE, DUSP1, EDN1, EFNA1, EGFR, FABP7, FN1,
GBP1, GBP2, GCH1, HACD1, HEY1, HLA-A, HLA-B, HLA-C, HLA-E, HLA-F, HLA-G, HSPA1A, ICAM1, IGFBP2, IKBKE, IL27RA, IL32, IL6, IRF1, IRF2, ITGAV, JAG1, JUNB, KLF4, KYNU,
LGALS3BP, LITAF, LRRN3, LTB, MAP3K5, MAP7, MARCKS, MBNL2, MSLN, MTSS1, NFKB1, NFKB2, NFKBIA, NFKBIE, NINJ1, NMI, NOD2, NRCAM, OPN3, OPTN, PALLD, PDE4B, PDLIM5, PLAC8, PLAU,
PLAUR, PLCB1, PPIF, PSMB8, PSMB9, PTGER4, PTX3, RELB, RFTN1, RGS2, RIN2, S100A8, SDC4, SERPINA1, SERPINA3, SGK1, SLC11A2, SLC2A6, SLC30A1, SMAD3, SNAP25, SOD2, SORL1, SOX4, SOX9,
SQLE, STAP2, STAT3, SUSD6, TAP1, TAPBP, TBC1D31, TBX2, TCIM, TFRC, THBS1, TICAM1, TLE1, TNF, TNFAIP2, TNFAIP3, TNFRSF10B, TNFRSF11B, TNFSF10, TNIP1, TRAF1, TRIM16, TSC22D1, TSPAN7, VCAM1,
ZC3H12A, ZFP36, ZHX2

Down-regulated or lower (159):
IRX5, RPA3, BMI1, PLEKHM1, CRYM, RETREG1, PPDPF, TPSB2, DHRS9, LOXL2, TPSAB1, ADI1, TNNT1, IGLV2-23, SCG5, HOXB2, SDC1, SSBP2, CCNB2, CPM, GAS1, STXBP1, IGKV4-1, HOXB6, COCH,
PPP1R3C, TOX3, ASAH1, ARHGEF10, MPZL2, OLFML3, OLFM4, RNASE1, RAB38, FBN1, CHN1, MFAP2, PLAAT3, NCKAP1, ITGBL1, SLC35F2, HMGB2, IGLL3P, CRABP2, KDELR3, PRC1, NPY1R, DDAH2, CTBP2, SUV39H1,
SMAGP, MEF2C, YWHAQ, FGF13, IGHM, GUCY1A1, CXCL14, GATA2, PROM1, SCNN1A, CTDSPL, GPC4, TFF3, ID2, NMU, PLAT, L1TD1, KCNS3, EPS8, SPARCL1, LPCAT1, STXBP6, MRFAP1L1, SLC24A3, HAS2,
NREP, HMG20B, TBC1D16, CNPY3, BUB3, ELAPOR1, RRAGD, EID1, ASPN, AP2M1, SLC1A1, MME, APBB2, ITGB1BP1, CCND2, CXCL12, PLS1, MFAP5, SEPTIN10, CEACAM6, ATP5ME, CRISP3, GPNMB, HOXA5, CALML3,
COL5A2, SLC7A8, FRMD4B, ZNF586, AGR2, TMEM45A, ACTC1, GUSBP11, NUSAP1, C2CD5, IGL, LYVE1, EPHX1, SUPV3L1, DNAJB1, TRIM2, C14orf132, PDLIM1, SFN, PSIP1, GALNT12, CRIP1, NDN, MALL, TSPAN13,
CSRP1, MDK, HBE1, PPM1H, CDH1, RGS4, GSTA4, ADIRF, ID1, HPGD, MXRA5, CENPU, TMSB15A, LRRC15, DAB2, COL3A1, ECM1, DPT, SELENOP, EDNRA, HOXB7, CPA3, JCHAIN, PIN1, IFI6,
TRIB3, KLK5, SCD, EPCAM, TST, NEBL, FRZB, VPS37B, ASPH
